Gene set: Pamidronic Acid
Species: Homo sapiens
Database: Enrichr library Proteomics Drug Atlas 2023
Set type: proteins whose abundance changes after treatment with a compound
Resource: https://www.nature.com/articles/s41587-022-01539-0

Up-regulated or higher (146):
- AURKAIP1 (aurora kinase A interacting protein 1)
- ING2 (inhibitor of growth family member 2)
- LRP4 (LDL receptor related protein 4)
- GNAZ (G protein subunit alpha z)
- OGFRL1 (opioid growth factor receptor like 1)
- ZC3H6 (zinc finger CCCH-type containing 6)
- MYPOP (Myb related transcription factor, partner of profilin)
- MACO1 (macoilin 1)
- KBTBD11 (kelch repeat and BTB domain containing 11)
- KIF26A (kinesin family member 26A)
- SELENOF (selenoprotein F)
- HSPBAP1 (HSPB1 associated protein 1)
- MICOS10 (mitochondrial contact site and cristae organizing system subunit 10)
- EXT1 (exostosin glycosyltransferase 1)
- DUSP5 (dual specificity phosphatase 5)
- HOXB9 (homeobox B9)
- PROSER1 (proline and serine rich 1)
- ALG12 (ALG12 alpha-1,6-mannosyltransferase)
- TMEM63A (transmembrane protein 63A)
- PUM2 (pumilio RNA binding family member 2)
- SETDB2 (SET domain bifurcated histone lysine methyltransferase 2)
- CROCC2 (ciliary rootlet coiled-coil, rootletin family member 2)
- ZNF544 (zinc finger protein 544)
- ALKBH5 (alkB homolog 5, RNA demethylase)
- ADGRV1 (adhesion G protein-coupled receptor V1)
- SCYL3 (SCY1 like pseudokinase 3)
- SLC12A8 (solute carrier family 12 member 8)
- NR1D2 (nuclear receptor subfamily 1 group D member 2)
- PUDP (pseudouridine 5'-phosphatase)
- WDR59 (WD repeat domain 59)
- ARNT (aryl hydrocarbon receptor nuclear translocator)
- DR1 (down-regulator of transcription 1)
- FCHSD2 (FCH and double SH3 domains 2)
- KLHL23 (kelch like family member 23)
- TFPI (tissue factor pathway inhibitor)
- TRAPPC2 (trafficking protein particle complex subunit 2)
- TBC1D2B (TBC1 domain family member 2B)
- HOXB8 (homeobox B8)
- TSLIG3C (tRNA splicing ligase complex subunit 3C)
- ELFN1 (extracellular leucine rich repeat and fibronectin type III domain containing 1)
- SLC75A1 (solute carrier family 75 member 1)
- BBS7 (Bardet-Biedl syndrome 7)
- USF1 (upstream transcription factor 1)
- ZMYM5 (zinc finger MYM-type containing 5)
- NOL3 (nucleolar protein 3)
- PRR5 (proline rich 5)
- SERINC1 (serine incorporator 1)
- HSH2D (hematopoietic SH2 domain containing)
- PRXL2A (peroxiredoxin like 2A)
- CEP120 (centrosomal protein 120)
- SERPINE1 (serpin family E member 1)
- ASAP3 (ArfGAP with SH3 domain, ankyrin repeat and PH domain 3)
- CNTRL (centriolin)
- STYX (serine/threonine/tyrosine interacting protein)
- SLC16A6 (solute carrier family 16 member 6)
- RFXAP (regulatory factor X associated protein)
- CASTOR2 (cytosolic arginine sensor for mTORC1 subunit 2)
- LRRK1 (leucine rich repeat kinase 1)
- HIVEP2 (HIVEP zinc finger 2)
- TTC7A (tetratricopeptide repeat domain 7A)
- CYP4F11 (cytochrome P450 family 4 subfamily F member 11)
- ZNF114 (zinc finger protein 114)
- ZNF354B (zinc finger protein 354B)
- PUS7L (pseudouridine synthase 7 like)
- CCDC174 (coiled-coil domain containing 174)
- TMEM231 (transmembrane protein 231)
- AZGP1 (alpha-2-glycoprotein 1, zinc-binding)
- MMP14 (matrix metallopeptidase 14)
- PRAME (PRAME nuclear receptor transcriptional regulator)
- SYPL1 (synaptophysin like 1)
- SEC61A2 (SEC61 translocon subunit alpha 2)
- MREG (melanoregulin)
- RITA1 (RBPJ interacting and tubulin associated 1)
- ATP1A4 (ATPase Na+/K+ transporting subunit alpha 4)
- HLA-B (major histocompatibility complex, class I, B)
- ZNF136 (zinc finger protein 136)
- DIPK1A (divergent protein kinase domain 1A)
- UPF3A (UPF3A regulator of nonsense mediated mRNA decay)
- ZNF524 (zinc finger protein 524)
- MED12L (mediator complex subunit 12L)
- SLC35F2 (solute carrier family 35 member F2)
- UBE2Q2 (ubiquitin conjugating enzyme E2 Q2)
- MYO15A (myosin XVA)
- PARP16 (poly(ADP-ribose) polymerase family member 16)
- PALB2 (partner and localizer of BRCA2)
- DZIP3 (DAZ interacting zinc finger protein 3)
- ACTBL2 (actin beta like 2)
- MAP2 (microtubule associated protein 2)
- WIPI1 (WD repeat domain, phosphoinositide interacting 1)
- MRPS16 (mitochondrial ribosomal protein S16)
- DERPC (DERPC proline and glycine rich nuclear protein)
- DDX11 (DEAD/H-box helicase 11)
- SMIM12 (small integral membrane protein 12)
- MICAL2 (microtubule associated monooxygenase, calponin and LIM domain containing 2)
- HECA (HECA ribonucleoprotein granule regulator)
- RNFT2 (ring finger protein, transmembrane 2)
- ZFP37 (ZFP37 zinc finger protein)
- HNRNPC (heterogeneous nuclear ribonucleoprotein C)
- RAC3 (Rac family small GTPase 3)
- CKM (creatine kinase, M-type)
- NET1 (neuroepithelial cell transforming 1)
- LIPA (lipase A, lysosomal acid type)
- ST6GALNAC4 (ST6 N-acetylgalactosaminide alpha-2,6-sialyltransferase 4)
- PPP1R13B (protein phosphatase 1 regulatory subunit 13B)
- ZFYVE28 (zinc finger FYVE-type containing 28)
- DHRS13 (dehydrogenase/reductase 13)
- DMWD (DM1 locus, WD repeat containing)
- ZNF8 (zinc finger protein 8)
- CCN3 (cellular communication network factor 3)
- NEMP1 (nuclear envelope integral membrane protein 1)
- HKDC1 (hexokinase domain containing 1)
- FBXL2 (F-box and leucine rich repeat protein 2)
- TTN (titin)
- MRPL42 (mitochondrial ribosomal protein L42)
- PSMC1 (proteasome 26S subunit, ATPase 1)
- AKAP17A (A-kinase anchoring protein 17A)
- MED27 (mediator complex subunit 27)
- WDR25 (WD repeat domain 25)
- HNRNPR (heterogeneous nuclear ribonucleoprotein R)
- FBXO33 (F-box protein 33)
- VIM (vimentin)
- ZNF584 (zinc finger protein 584)
- TMEM242 (transmembrane protein 242)
- ZNF341 (zinc finger protein 341)
- HMGN4 (high mobility group nucleosomal binding domain 4)
- MALRD1 (MAM and LDL receptor class A domain containing 1)
- MAN1A2 (mannosidase alpha class 1A member 2)
- CELSR3 (cadherin EGF LAG seven-pass G-type receptor 3)
- OAF (out at first homolog)
- TIMM17A (translocase of inner mitochondrial membrane 17A)
- LAMP2 (lysosome associated membrane protein 2)
- DEPDC1B (DEP domain containing 1B)
- ELK3 (ETS transcription factor ELK3)
- RAD51 (RAD51 recombinase)
- RIC1 (RIC1 partner of RAB6A GEF complex)
- MGAT5 (alpha-1,6-mannosylglycoprotein 6-beta-N-acetylglucosaminyltransferase)
- NEK2 (NIMA related kinase 2)
- BCL6 (BCL6 transcription repressor)
- TSEN15 (tRNA splicing endonuclease subunit 15)
- CCDC127 (coiled-coil domain containing 127)
- TRPM4 (transient receptor potential cation channel subfamily M member 4)
- TCHP (trichoplein keratin filament binding)
- SLC26A6 (solute carrier family 26 member 6)
- ZDHHC12 (zDHHC palmitoyltransferase 12)
- MKS1 (MKS transition zone complex subunit 1)
- SBSN (suprabasin)

Down-regulated or lower (148):
ABHD13 ACTB ADAMTS7 ALDH1A1 ALS2CL ARHGAP22 ARID3B ARID5B ARL5A ATP5PF ATXN7L3 BBS9 BLOC1S4 CABLES2 CCDC117 CCT6B CDCA3 CEP68 CHP1 CHST12 CLTA CMC2 CNBP CNTNAP1 COL13A1
COL14A1 COPRS COX16 COX19 CPNE5 CRCP CRELD1 CSTF2 CYP1A1 DBNL DENND5A DLG1 DNPH1 DYM EIF3C ENKD1 ESPN F8A1 FAM86B2 FANCM FASTKD3 FCHO1 FGFBP1 FGFR1 FKBPL
FLII FUBP1 GALT GBA2 GPATCH11 HLA-B HM13 IGF1R INSR IRAK2 JMJD4 KDM6B KIF1B KLHDC2 KMT2B KPTN LMF2 LRP6 MCF2L MCRIP1 MFF MFSD6 MLXIPL MMADHC MROH6
MTFR1L MUC16 MYZAP NAA80 NAT9 NBEAL1 NCBP2AS2 NOS1 NUCB2 OSTM1 PAIP2 PAK5 PARPBP PEF1 PET100 PHF5A PIGW PLEKHN1 POLH POLL PPP1R2B PSEN1 PSME1 PTMS PUF60
RAD9A RNASET2 RNF126 RNF170 RNF181 SAXO6 SERAC1 SH3D19 SLC25A39 SLC27A3 SLC61A1 SNX25 SRD5A3 STMN1 SUGCT SYTL2 TBC1D13 TBX3 TESK1 TFAP4 TGFBR1 THEMIS2 TIMM10 TIMM10B TIMP3
TM7SF3 TMEM208 TMEM260 TMEM263 TOMM40L TRAF6 TRAK2 TRIML2 TSC22D4 TTC9C VGLL4 VWDE WNT10B YAF2 YDJC YPEL5 ZNF14 ZNF146 ZNF268 ZNF324 ZNF428 ZNF564 ZNF639
